Organism: Homo sapiens
Source: Harmonizome dataset LINCS L1000 CMAP CRISPR Knockout Consensus Signatures
Set type: gene perturbation
Association: gene-gene associations by differential expression of gene A following perturbation of gene B
Measurement: gene expression by L1000 assay

Increased expression (249):
CASP10 ARNT2 NVL CXCL9 DUSP5 CEACAM6 CXCL10 DEGS1 TPSAB1 CD40 GNA11 SLC38A1 ADGRF5 TGM2 CXCL11 AMIGO2 AMDHD2 KCNS3 G6PD RAD23B KRT7 C1QA PON3 SOCS1 PDGFC
CXCL13 HLA-DQA1 CLGN MAP7 SSX1 CCL8 TFPI2 CPB1 GPNMB PELO GPRC5A C1QB PRSS8 DNAJA3 GEM BRD4 LIMCH1 TACSTD2 TBC1D9 STK26 CRISP3 SLC39A8 PMP22 KIF5B STAM
RNASE1 CD55 PIK3CA DNAJC12 RNF19B B4GALT3 NELL2 IDO1 OSBPL10 APOD IFI44L NMU TMEM158 XCL1 MICAL2 TAX1BP3 PHACTR2 GALNT7 TYMP CDC34 EIF2AK3 SUCO ACP5 HPCAL1 TSPAN13
PLA2G7 ISG15 FRZB MEST EPS8 FAM13A TGFB1 GZMA COL9A2 ORC1 IL7R TOX3 PICALM SMAD7 CITED2 BST2 SIDT2 CD46 ARID1A PLA2G4A H1-2 H2BC12 TESK1 KRT19 MMP9
DPM3 LPAR6 MLPH PIEZO1 MGRN1 ARID4B IFI44 NUPR1 SMG7 IPO13 MCOLN1 BASP1 NDNF YME1L1 TENT5A INPP5A TRIB2 PCSK6 PLK2 DENND1B GLS GZMK TSC22D1 SLC7A8 RNF6
QSOX1 IGF2R EPCAM ITPR3 TENT4A FCER1G INAVA NUAK1 AIM2 IFIT1 CCL13 CDCP1 ITPR1 RXRA GIMAP6 HERC6 MARCHF6 IL13RA2 CFB ELF4 PLXND1 CCL19 ADAMDEC1 ANXA4 JCHAIN
PRG2 ZC3H12A FKBP4 ELOVL5 FTH1 MAPK8IP3 JUND NIBAN1 TRIB3 RNF103 STK39 SIKE1 GRB7 ZEB1 PRKCB TIMP1 PXDC1 DDAH1 CTSD PTK2B PLAAT1 GNG11 PLXNB2 HK2 HSPA6
PTGER4 SLCO3A1 CDK17 SLCO4A1 GNAS MTCL1 CTSK SFTPB EPHX1 MTRR RAB33A SEMA3C CENPU HIRA PARD3 SIGLEC1 ATP6V0C DYNLL1 IRS2 RNF167 DNMT1 HPSE RBPJ AZGP1 TSPYL5
RFTN1 JMJD6 NR4A1 CLDN4 RUBCN FGL2 CCL5 ARL8B WT1 ZNF12 CTSH ITGB1 WASL FBXO28 PPFIA1 CSGALNACT1 RSAD2 EXT1 PDPK1 MAGEB2 TARP MAPKBP1 GATAD2A MET NUP58
HAUS3 PLEKHM1 S100A8 LRPPRC SFTPD HSPA4 PDE10A RND3 KDM5D KCTD5 MARK2 NPC1 TDO2 FAM117A ANKRD10 TFAP2C TPD52 SCGB1D2 MYO10 OAZ3 PCDH17 BRD2 SH3BGRL WDR26

Decreased expression (249):
PUF60 CASP2 SLC4A4 TMEM47 EIF2S3 SNCA CHEK2 DOK5 NPIPB3 SMC1A DMD STEAP1 ACKR3 DDX11 TYRP1 CDH2 GUSBP3 CEACAM5 ADD3 TFF3 MT1H GAS1 SRPX2 MAL MT1E
FABP1 MAB21L2 UGT2B28 IMPDH2 ATP8B1 FHL1 GMDS KLK10 CYP3A5 MYBPC1 NTS AHNAK2 MT1X ID4 MAP2K6 RUVBL1 CRIP1 TRIM29 MT1F PI3 TPM2 CYC1 F3 SPARC OPHN1
HNRNPL SERPINB5 BHLHE41 ACAT2 MT1HL1 CLDN10 ASRGL1 PITX3 LGALS4 SPRR3 RBBP4 SORL1 ATP1A2 FBN2 PLP1 ANXA2P2 XPO7 PSAT1 EEF1D FERMT1 ADAM28 PCK1 SRPX CDCA4 SSR3
KHDRBS3 BBOX1 GPX2 ASH2L PIP4K2B LARS1 CRIP2 PLAT KRT5 TMEM14A HAL TCF7 SLC2A10 LRRC17 FCGBP RPL39L SORBS1 FGFBP1 LGALS3 BHMT UCHL1 KLK6 PMP2 GCA FTO
SEMA5A CREB3L1 KRT20 GRAMD1C CXCL12 STT3A MME CXCL8 MT1G GGH RAB11FIP1 DCXR PTPRZ1 SERPINB3 CA2 ZNF160 GPM6B TSPAN3 NAT1 VCAN DHFR SELENOP PLSCR4 RBM34 DMAC2L
PDCD4 SPRR1B KRT23 TUBB3 SLC25A37 CHEK1 NREP YIPF5 EFEMP1 EIF4EBP1 TRMT2B F2RL1 GOLT1B NUTF2 FGF1 PLPBP IFRD2 FMO2 TGFBR2 AKR1B10 ICAM3 GATM MRPL19 LAGE3 AZIN1
BDH2 CTNNB1 PCYOX1L ARHGAP32 CRYBG1 RELN EYA2 PAH OSTF1 DCPS PLIN3 MAGT1 TAF9B ILK AP1S2 MATN2 MBD1 FSTL1 WNT5A MSX1 HEY1 SPRR1A SYBU CFD COL5A2
LACTB2 ITSN1 CUEDC2 EPRS1 COPZ2 GLT8D1 GTF2H3 ADH5 EIF5A RAB4A LEFTY1 ATP6V1H UGT2B15 POLE2 TNC PSMB3 RCAN1 TUBA1A NUDT21 AGT EAPP SPINK5 TMEM231 MT2A HMMR
PRR11 TFDP1 ADH1C CDO1 AGTR1 SELE PAMR1 GLDC THBS1 MUC5AC ASPH GINS2 ANXA5 ARL3 KRT13 DSG3 TUBB2A CIRBP ADGRE1 IGFBP3 ADAMTS5 SORBS3 SRSF1 SULF1 AK4
RPA3 CHMP2B CLEC11A ZNF721 PDE4B PPBP CEP55 AK5 COL5A1 CHMP1B LSM1 EPHB2 DZIP1 CEMIP NUP93 CXCL14 PRKD1 ANXA1 DARS1 GPER1 CXCL5 TCEA1 TNNC1 EFEMP2

Gene set: TNFRSF17
tumor necrosis factor receptor superfamily, member 17. The protein encoded by this gene is a member of the TNF-receptor superfamily. This receptor is preferentially expressed in mature B lymphocytes, and may be important for B cell development and autoimmune response. This receptor has been shown to specifically bind to the tumor necrosis factor (ligand) superfamily, member 13b (TNFSF13B/TALL-1/BAFF), and to lead to NF-kappaB and MAPK8/JNK activation. This receptor also binds to various TRAF family members, and thus may transduce signals for cell survival and proliferation. [provided by RefSeq, Jul 2008] (NCBI Entrez Gene Database, 608)
Link: https://ncbi.nlm.nih.gov/gene/608
